Organism: Homo sapiens
Source: Enrichr library LINCS L1000 Chem Pert
Set type: genes differentially expressed after treatment with a drug or compound
Resource: https://clue.io/

Up-regulated or higher (101):
CCND2, CCDC144A, APOE, APAF1, CDK13, ANKRA2, CCNA1, AHCYL2, DICER1, OGFRL1, C11orf71, ARHGEF18, TAF7L, CEP68, FBXO24, DNASE1L3, C1QB, HTR5A, CA4, CORO1A, PLPBP, AKR1C3, PAGR1, MELK, ARID1A,
NEUROG3, CLU, MIA2, CA12, KCNJ13, NR2E3, MTERF3, PLS1, IGHM, CNOT3, PVALB, EMG1, CACNB2, KAZN, WASHC3, CHRDL1, STUM, TMEM230, LHFPL6, FOXC2, GABBR1, FOXN3, RAB2A, ABR, GYS1,
HDAC6, BMP3, HSPH1, LOC220594, CAPRIN1, CAPN9, NRG1, EPS8L1, DNAH3, MARF1, FERMT2, GINS3, ZNF451, COL11A1, CHMP4A, TMEM97, ENSA, TCP11L1, CRISP1, CCR9, ARID4B, LAMA3, REX1BD, GADD45A, FNDC4,
ADH5, PVR, CD93, ARHGAP28, NABP2, AHCY, C1QA, EDA, DST, DR1, LRPAP1, COPS7B, DCLK1, COPS8, CD8B, CLEC4A, NEU2, CALCRL, ISOC1, RPS2P45, HLA-DRA, APMAP, GRK6, ZNF586, EXOG,
NRF1

Down-regulated or lower (75):
DAXX, B3GALT1, CHKA, TSPAN4, DSP, LYRM1, CAMK2B, COMMD4, BBS4, DNAJC4, ACSBG1, CENPM, RFX5, HROB, EBAG9, DMAC2L, RUVBL1, NUP133, DDX3X, ARHGAP32, CAPZB, FBXO28, ACTR2, AURKA, CDK5RAP3,
FOXG1, GRAMD1B, METRN, GDI2, GNPDA1, CHD3, DNASE1L1, ALX3, NUSAP1, TIAM1, LPGAT1, DKK3, JMJD6, KCND3, PCM1, RPN1, GAPDH, CSPG5, FHL2, METTL4, SH3BP5, BMP4, ARHGAP25, ATAD3A, HFE,
AP1M2, CASP3, ARHGAP44, CUL9, BHLHE40, ELAVL1, COMT, GOSR2, DHX29, SFN, HLA-DMA, RPAP1, NIPSNAP1, CROCC, CHORDC1, TFDP1, ASGR1, NOC2L, GTPBP4, DCLK2, ATP2B4, PRR15L, C2CD2, CCDC81, CACNG2

Set: CPC014 PC3 6H-s1095-10.0
